Set: SH3BP5
Organism: Homo sapiens
Source: Harmonizome dataset LINCS L1000 CMAP CRISPR Knockout Consensus Signatures
Set type: gene perturbation
Association: gene-gene associations by differential expression of gene A following perturbation of gene B
Measurement: gene expression by L1000 assay
SH3-domain binding protein 5 (BTK-associated).  (NCBI Entrez Gene Database, 9467)
Link: https://ncbi.nlm.nih.gov/gene/9467

Increased expression (248):
SPOCK1, PCP4, ADI1, CEMIP, BCHE, SORD, ABHD2, SERPINF1, RNF144A, F2R, FABP1, ARG2, ATP6V0E2, CHKB, BEX1, PWP1, NFIB, KLK2, CDC42EP3, NAE1, BIRC5, PTCH1, CCNA2, LAMP5, SERPINB6,
OLFM4, PTPRN2, GPSM2, DEK, NFATC3, CDCA4, KLK3, HADHA, CSGALNACT1, CXCL14, UNG, CTNNAL1, CIT, CDH3, PRKDC, MGP, DHFR, TOP2A, CLDN3, LTB, MAD2L1, FXYD6, PCK1, SLC1A1, ST6GAL1,
PITPNC1, ASCL1, EPHB2, PRUNE2, MOXD1, PRIM1, PCSK1, ACP6, IMPDH2, SFTPA2, AGPAT5, ITM2C, PSIP1, NHS, RPA3, ID4, NEDD9, FERMT1, DCXR, PLA2G2A, PKIG, IPO7, GLO1, CHRDL1, CLCA1,
LRP4, GNG10, CD96, FAR2, DLGAP5, ECI2, CD69, GPA33, TXNDC9, RTN1, GAD1, SERPINE2, SDC1, ELOVL6, PLGRKT, TAF15, CPVL, ECHDC2, PYGB, THYN1, ASPM, PRKACB, FCGBP, PIMREG, ACO1,
TRIP13, CXCR4, NEK2, WWTR1, PDZRN3, RNASEH2A, CUX2, HLA-DPA1, KIF20A, CNPY3, LSM2, ENO2, CD9, HEATR1, SUCLG2, MTHFD1, KLHL23, HMMR, BRCA1, CCL19, ITGB3, NCAPD3, PCCA, XIC, LIG1,
NELL2, HMGN4, LBR, NETO2, RNF43, RRM1, MELK, VKORC1, G3BP2, CORO1A, ANXA6, LGR5, RAMP1, ACTN1, DLK1, SERPIND1, TNC, MT1F, NPM3, FUS, SPARCL1, PROX1, LMNB1, TMSB15A, CCNF,
NAP1L1, HAUS4, CIAPIN1, CDC7, SPARC, NBL1, APMAP, ADORA2B, ACOX2, MFNG, TAF9B, KANK1, ZNF274, ALDH1B1, MMP7, NOX1, ADGRA3, TIMP3, PRKD1, TYRP1, IL17RB, RBM3, C7, AHCY, CDC14B,
DPY19L1, CD2, SLC35A3, CCN2, MMP12, CCNB1IP1, ACSL5, CST1, RPS6KA1, CPA3, MANSC1, NAV2, ADK, PBK, STON1, CDH1, SHCBP1, PLCB4, CIRBP, RLN1, ABAT, SORL1, MAP2K6, STK39, SMARCD2,
C2CD5, XRCC5, SPOCK2, PEG3, PDLIM3, MTR, MT1E, ADGRG1, MTARC1, PGM1, FSD1, ERI2, LPXN, FASN, CD8A, GGH, ZDHHC4, KIF4A, CBR3, MIS12, NUDT21, RAB5C, GZMK, KIF15, SCUBE2,
DEPDC1, DCAF16, CDC45, NR1I2, SATB2, ITGA4, GZMA, PRKCA, DEFA5, CALD1, SERPINA1, CENPF, DPH5, TXLNA, SELL, LGALS1, TNFSF13B, NEFH, DDOST, RCN2, DIO1, SIGMAR1, LOC730101

Decreased expression (249):
SSBP2, CA2, CSTA, CD36, AKR1C3, CFD, SLPI, HSPA1A, ADM, MAP7, H2BC5, PLAAT3, KRT14, S100A8, HMOX1, SERPINB2, S100A9, IER5, SLC7A7, PDGFD, BASP1, SH3BP5, BLVRB, MAGEA3, IL1RN,
AKR1B10, PEG10, SLC2A1, CRABP2, CDKN1A, ID2, ATF3, BIK, MBNL2, CRISP3, AREG, ASNS, KRT17, SGCE, PMP22, CEBPB, H2AC6, KYNU, CA12, GSTP1, PLK2, RGCC, FTH1, CD55, YBX3,
CXCL5, AKR1C2, DCLK1, HILPDA, LPAR1, SCGB1D2, HSPA2, KRT19, DNAJA3, DEFB1, AKR1C1, CHAC1, PLBD1, ZEB2, ALOX5, SCGB2A2, CYB5A, H2BC12, PPP1R15A, TYMP, TUBB2A, OSBPL1A, HBD, CYP1B1, HGF,
BBOX1, PFKFB3, IFI27, SLC31A2, TMEM45A, PRKAR2B, RAB11FIP1, MAP1LC3B, ENPEP, PTN, DOCK9, HECA, SPRR3, GAB2, ITGAM, PELI1, KLF4, EZR, FABP5, PPP1R3C, AMIGO2, DSE, SWAP70, SLC38A2, ELANE,
TBC1D9B, SUPV3L1, MYB, GADD45A, SIRPA, FOLR1, CDKN1C, TLE4, FABP4, COXFA4L2, GCH1, NPC1, OXTR, CLEC3B, PIP, PI3, TENT5A, CITED2, RABGAP1L, RRAD, TM4SF1, STXBP2, RIT1, RPS4Y1, TPPP3,
G0S2, S100A11, SPINK1, ARHGEF2, DUSP5, RGS13, EOLA1, OLFML2A, SERPINE1, CNOT4, MAP3K7CL, CPM, TUFT1, ATF4, ANXA5, DDIT3, CHIC2, SST, NRIP1, NUDT9, ISG20, BCL3, CYP4B1, TFRC, TIPARP,
RAP1B, SLC3A2, KLF2, GARS1, CRCT1, MMP19, RSRC2, LGALS3, LOX, RFTN1, RNF10, CRYAB, TNFAIP2, POLDIP2, ATP2B1, GABRP, GAREM1, EOLA2, G6PD, NFKBIA, ADAMTS5, SIK1, HSPB8, PLXND1, ANXA2P2,
PMAIP1, CTSL, COL5A2, BUD31, RBMS1, TNNC1, RRAGC, IRF7, GSTA1, SQSTM1, MAPK6, MFAP5, TSC22D3, PHF11, TMPRSS4, APOBEC3A, NOTCH3, MRPL18, DEPP1, TRIM16, DAPK1, NSFL1C, VTCN1, UCP2, TNIP1,
CPB1, JUP, CRIP1, NOTCH2NLA, RAB9A, SPRR2B, ANO1, ME1, BLNK, IFIT3, DCN, FRY, TOB1, KLK7, TCF4, SSPN, MME, IL15RA, CYB5R2, THBS2, LYPD3, PDZD2, CYB5R1, TRIB3, AZU1,
GLA, RAB5IF, EPB41L3, S100A7, SAV1, SLC7A11, BHLHE40, OPTN, GPRC5A, IPO13, ASPA, ZFP36, MBL2, CTSA, CHST15, KLF5, H1-2, PPFIA1, RHCG, ECM1, PIEZO2, KRT16, IFRD1, HK2
